# LJP006 HEPG2 24H-withaferin-a-3.33

Organism: Homo sapiens
Source: Enrichr library LINCS L1000 Chem Pert
Set type: genes differentially expressed after treatment with a drug or compound
Resource: https://clue.io/

Up-regulated or higher (144):
- ABHD3 (abhydrolase domain containing 3, phospholipase)
- ABHD4 (abhydrolase domain containing 4, N-acyl phospholipase B)
- ACP3 (acid phosphatase 3)
- ADM (adrenomedullin)
- AIM2 (absent in melanoma 2)
- AKR1B10 (aldo-keto reductase family 1 member B10)
- AKR1C1 (aldo-keto reductase family 1 member C1)
- AKR1C2 (aldo-keto reductase family 1 member C2)
- ANGPT1 (angiopoietin 1)
- ARAP2 (ArfGAP with RhoGAP domain, ankyrin repeat and PH domain 2)
- ARL8B (ARF like GTPase 8B)
- ATF3 (activating transcription factor 3)
- ATP6V1D (ATPase H+ transporting V1 subunit D)
- BAG2 (BAG cochaperone 2)
- BBX (BBX high mobility group box domain containing)
- BTG1 (BTG anti-proliferation factor 1)
- C5AR1 (complement C5a receptor 1)
- CCR7 (C-C motif chemokine receptor 7)
- CD163 (CD163 molecule)
- CD55 (CD55 molecule (Cromer blood group))
- CD9 (CD9 molecule)
- CEBPB (CCAAT enhancer binding protein beta)
- CSRP2 (cysteine and glycine rich protein 2)
- CTSL (cathepsin L)
- CXCL13 (C-X-C motif chemokine ligand 13)
- CXCL14 (C-X-C motif chemokine ligand 14)
- CXCL8 (C-X-C motif chemokine ligand 8)
- CYLD (CYLD lysine 63 deubiquitinase)
- CYP1B1 (cytochrome P450 family 1 subfamily B member 1)
- DDIT3 (DNA damage inducible transcript 3)
- DEFA4 (defensin alpha 4)
- DNAJB1 (DnaJ heat shock protein family (Hsp40) member B1)
- DNAJB2 (DnaJ heat shock protein family (Hsp40) member B2)
- DUSP1 (dual specificity phosphatase 1)
- ELL2 (elongation factor for RNA polymerase II 2)
- EMC3 (ER membrane protein complex subunit 3)
- F13A1 (coagulation factor XIII A chain)
- F2RL1 (F2R like trypsin receptor 1)
- FCGR3B (Fc gamma receptor IIIb)
- FHL2 (four and a half LIM domains 2)
- FOSL1 (FOS like 1, AP-1 transcription factor subunit)
- FOXO1 (forkhead box O1)
- FOXO3 (forkhead box O3)
- GABARAPL1 (GABA type A receptor associated protein like 1)
- GADD45A (growth arrest and DNA damage inducible alpha)
- GADD45B (growth arrest and DNA damage inducible beta)
- GCLC (glutamate-cysteine ligase catalytic subunit)
- GEM (GTP binding protein overexpressed in skeletal muscle)
- GFPT1 (glutamine--fructose-6-phosphate transaminase 1)
- GLA (galactosidase alpha)
- GNLY (granulysin)
- GOLM1 (golgi membrane protein 1)
- GPATCH8 (G-patch domain containing 8)
- GPRC5A (G protein-coupled receptor class C group 5 member A)
- GULP1 (GULP PTB domain containing engulfment adaptor 1)
- GZMA (granzyme A)
- H2BC12 (H2B clustered histone 12)
- HBB (hemoglobin subunit beta)
- HECA (HECA ribonucleoprotein granule regulator)
- HMOX1 (heme oxygenase 1)
- HP (haptoglobin)
- HSPA1A (heat shock protein family A (Hsp70) member 1A)
- HSPA6 (heat shock protein family A (Hsp70) member 6)
- HSPH1 (heat shock protein family H (Hsp110) member 1)
- ID2 (inhibitor of DNA binding 2)
- IDS (iduronate 2-sulfatase)
- IFRD1 (interferon related developmental regulator 1)
- IGF1R (insulin like growth factor 1 receptor)
- IGHM (immunoglobulin heavy constant mu)
- IL2RB (interleukin 2 receptor subunit beta)
- IL6ST (interleukin 6 cytokine family signal transducer)
- IL7R (interleukin 7 receptor)
- IRS2 (insulin receptor substrate 2)
- ISG20 (interferon stimulated exonuclease gene 20)
- ITK (IL2 inducible T cell kinase)
- KDM3A (lysine demethylase 3A)
- KLF2 (KLF transcription factor 2)
- KLHL21 (kelch like family member 21)
- KLHL24 (kelch like family member 24)
- KRT16 (keratin 16)
- KRT17 (keratin 17)
- KRT6B (keratin 6B)
- KYNU (kynureninase)
- LCN2 (lipocalin 2)
- LEF1 (lymphoid enhancer binding factor 1)
- MAFB (MAF bZIP transcription factor B)
- MAFF (MAF bZIP transcription factor F)
- MAP1LC3B (microtubule associated protein 1 light chain 3 beta)
- ME1 (malic enzyme 1)
- MERTK (MER proto-oncogene, tyrosine kinase)
- MIR22HG (MIR22 host gene)
- MKRN1 (makorin ring finger protein 1)
- MSX1 (msh homeobox 1)
- MXI1 (MAX interactor 1, dimerization protein)
- MYLK (myosin light chain kinase)
- NCF2 (neutrophil cytosolic factor 2)
- NDRG1 (N-myc downstream regulated 1)
- NELL2 (neural EGFL like 2)
- NFIL3 (nuclear factor, interleukin 3 regulated)
- NKX3-1 (NK3 homeobox 1)
- NPC1 (NPC intracellular cholesterol transporter 1)
- NPL (N-acetylneuraminate pyruvate lyase)
- NQO1 (NAD(P)H quinone dehydrogenase 1)
- NR4A3 (nuclear receptor subfamily 4 group A member 3)
- NTRK2 (neurotrophic receptor tyrosine kinase 2)
- NXF1 (nuclear RNA export factor 1)
- OSER1 (oxidative stress responsive serine rich 1)
- PEA15 (proliferation and apoptosis adaptor protein 15)
- PI3 (peptidase inhibitor 3)
- PPBP (pro-platelet basic protein)
- PPP1R15A (protein phosphatase 1 regulatory subunit 15A)
- PPP1R2 (protein phosphatase 1 regulatory inhibitor subunit 2)
- PTN (pleiotrophin)
- RB1CC1 (RB1 inducible coiled-coil 1)
- RIOK3 (RIO kinase 3)
- RIT1 (Ras like without CAAX 1)
- RNF11 (ring finger protein 11)
- RNF114 (ring finger protein 114)
- RNMT (RNA guanine-7 methyltransferase)
- RRAGC (Ras related GTP binding C)
- RRAGD (Ras related GTP binding D)
- RUNX3 (RUNX family transcription factor 3)
- S100A12 (S100 calcium binding protein A12)
- S100A9 (S100 calcium binding protein A9)
- S100P (S100 calcium binding protein P)
- SAT1 (spermidine/spermine N1-acetyltransferase 1)
- SECISBP2L (SECIS binding protein 2 like)
- SERPINB5 (serpin family B member 5)
- SFN (stratifin)
- SLC7A11 (solute carrier family 7 member 11)
- SNX11 (sorting nexin 11)
- SQSTM1 (sequestosome 1)
- ST7 (suppression of tumorigenicity 7)
- STK17A (serine/threonine kinase 17a)
- SUSD6 (sushi domain containing 6)
- TFPI (tissue factor pathway inhibitor)
- TUFT1 (tuftelin 1)
- TXNRD1 (thioredoxin reductase 1)
- UBXN7 (UBX domain protein 7)
- VPS37B (VPS37B subunit of ESCRT-I)
- WAC (WW domain containing adaptor with coiled-coil)
- YPEL5 (yippee like 5)
- ZNF394 (zinc finger protein 394)
- ZNF91 (zinc finger protein 91)

Down-regulated or lower (82):
SLC3A1, FXYD2, SLC37A4, CDC20, PPP1R3C, SERPINA1, CCNA2, NME1, BUB1, ICAM2, HMGA2, LAMB1, CENPA, IFITM2, AGT, TMEM176B, SRSF7, EIF5A, EREG, ERBB3, PRDX3, CCND1, LSM6, CDK1, SERPINE2,
NBN, ADD3, DDB2, BEX1, POLR2I, TUBB, TOP2A, PAFAH1B3, NREP, TBC1D16, ALDH5A1, ALOX5, MRPS7, MRPL12, GLDC, CD44, MYCBP, PLK1, TIMM9, TMEM176A, PYCARD, GINS1, DHRS2, DLGAP5, TFPI2,
DNPH1, SLC2A10, ABCD3, MRPS16, ADIRF, FKBP1B, LGALS3BP, AKAP1, TSPAN4, CXCL12, MAD2L1, VCAN, GATM, PON2, ERBB2, NME4, COX11, ARHGDIB, KRT19, PNMA2, GRB7, PGM1, DKK3, MTHFD1, KIF20A,
B3GNT1, POSTN, HPGD, POLR2L, LUM, COA3, SLC5A6
